Organism: Homo sapiens
Source: Harmonizome dataset LINCS L1000 CMAP Signatures of Differentially Expressed Genes for Small Molecules
Set type: small molecule perturbation
Association: gene-small molecule associations by differential expression of gene following small molecule perturbation
Measurement: gene expression by L1000 assay

Increased expression (17):
- TIPARP (TCDD inducible poly(ADP-ribose) polymerase)
- UBE2A (ubiquitin conjugating enzyme E2 A)
- GLRX (glutaredoxin)
- SERPINB2 (serpin family B member 2)
- HSPA2 (heat shock protein family A (Hsp70) member 2)
- IL1R2 (interleukin 1 receptor type 2)
- MYOF (myoferlin)
- GPR37 (G protein-coupled receptor 37)
- CLDND1 (claudin domain containing 1)
- HNRNPD (heterogeneous nuclear ribonucleoprotein D)
- IMPA2 (inositol monophosphatase 2)
- 1060P11.3
- TSPAN8 (tetraspanin 8)
- PTP4A1 (protein tyrosine phosphatase 4A1)
- AFF1 (ALF transcription elongation factor 1)
- ADGRG6 (adhesion G protein-coupled receptor G6)
- FGFR2 (fibroblast growth factor receptor 2)

Decreased expression (19):
- APOD (apolipoprotein D)
- BACE2 (beta-secretase 2)
- BHLHE41 (basic helix-loop-helix family member e41)
- C6orf62 (chromosome 6 open reading frame 62)
- CD52 (CD52 molecule)
- EIF5A (eukaryotic translation initiation factor 5A)
- FABP4 (fatty acid binding protein 4)
- FHL1 (four and a half LIM domains 1)
- G0S2 (G0/G1 switch 2)
- LPL (lipoprotein lipase)
- LRRN3 (leucine rich repeat neuronal 3)
- MMP10 (matrix metallopeptidase 10)
- S100A2 (S100 calcium binding protein A2)
- SERPINE1 (serpin family E member 1)
- SLC7A8 (solute carrier family 7 member 8)
- TCF4 (transcription factor 4)
- TIMP4 (TIMP metallopeptidase inhibitor 4)
- UCHL1 (ubiquitin C-terminal hydrolase L1)
- XIST (X inactive specific transcript)

Gene list: BRD-K07507905_BRL 37344, sodium salt_PC3_24.0_h_10.0_um
